Organism: Rattus norvegicus
Source: Enrichr library DrugMatrix
Set type: genes differentially expressed in rat or human cells and tissues after a compound
Resource: https://ntp.niehs.nih.gov/drugmatrix/

Up-regulated or higher (301):
Abhd8, Abi3bp, Abtb2, Acly, Acsl4, Adora1, Adprs, Adra1b, Adss2, Akap4, Akr1a1, Aldh3a2, Alpk3, Ampd2, Ap2m1, Apoa2, Apoe, Araf, ARD1, Arhgap45, Arhgap8, Arid2, Arl5c, Arrb2, Asic3,
Atg16l1, Atp13a1, Atp1a3, Atp6v0b, Atp6v1a, B3GNT1, Bsg, Btf3, C1qa, C9h2orf69, Cad, Calm3, Camk2g, Capg, Cavin2, Cavin3, Ccl5, Ccng1, Ccni, Ccr5, Cd53, Cdh1, Cdv3l1, Chst10, Cib1,
Cisd1, Cln6, Clu, Cmtr1, Cnot8, Cnp, Copz1, Cotl1, Cox14, Cox7a2l, Cp, Crmp1, Cstb, Cxcl12, Cxhxorf38, Cyb5r4, Cyp1a1, Cyp1b1, Cyp2c22, Dapk1, Dbndd2, Ddi2, Ddx24, Dennd4b, Dhrs1,
Dnase1l3, Dnpep, Dpp7, Dus1l, Dync1li2, Eef1b2, Eif2s1, Eif4a1, Eif4g2, Eif5, Eln, Emc6, Erp29, Eva1b, Fcgr3a, Fcgrt, Fcna, Fgl2, Flna, Gatad2b, Gda, Ggh, Git2, Gldc, Glul,
Gnb1, Gpha2, Gpr12, Gpx3, Gsr, Gsta2, Gstp1, Gzma, Hal, Hnrnpk, Hnrnpm, Hrk, Hspa5, Ibsp, Id3, Il16, Ip6k1, Irf1, Isca2, Itm2c, Itpa, Jak3, Jchain, Jun, Katnbl1,
Kcnt1, Khk, Klf6, Kmt2b, Kti12, Lage3, Lamtor1, Laptm5, Lat, Ldha, Leng9, Limd2, LOC366772, Lrba, Lrp1, Lrrc41, Ltap1, Ly6g6c, Ly86, Mag, Map2k5, Map4k3, Marcks, Marf1, Mbd3,
Mfge8, Mgat1, Mgmt, Micu2, Mif, Mkrn1, Mrpl17, Mrpl9, Mrps5, Muc17, Nap1l4, Ndufb5, Nek7, Nipsnap1, Npc2, Nrbp1, Nsmaf, Nsun2, Nudt16l1, Odc1, Olr1, Orm1, Osbpl9, P2rx2, Paqr6,
Pcmtd2, Pcolce, Pcsk7, Pik3cd, Pip5k1c, Pitpnb, Pkig, Pklr, Sag, Polr2i, Ppa1, Ppie, Ppm1f, Ppp1r18, Ppp3ca, Prelid1, Prf1, Prph, Prpsap2, Psma6, Psmb10, Psmb3, Psmb7, Psmc2, Psmd11,
Psmd2, Psmd3, Psmd4, Psme1, Ptafr, Ptp4a3, Ptpn18, Ptpn6, Rab11a, Rab29, Ramp2, Rap1b, Rarres2, Rassf5, RGD1563521, Rgr, Rhoc, Rnf10, Rnf114, Rnpep, Rpl12, Rpl21, Rpl32, Rps10, Rps15,
Rps17, Rps6, Rrp7a, Rsad2, RT1-Da, S100a4, S100b, Samd9, Selenoh, Septin5, Serpina3m, Serpini2, Sert1, Setd1a, Sf3b2, Shisa5, Shmt2, Slc14a2, Slc35b2, Slc4a1, Slc6a18, Slco2b1, Slk, Slpi, Smad5,
Snn, Snw1, Sorbs2, Sp110, Sparc, Spcs3, St3gal6, Stat2, Stk10, Stk38, Sub1, Sumo3, Suox, Tagln2, Tcp1, Tfg, Tgfbr1, Tln2, Tm4sf4, Tmcc2, Tmed7, Tmem126a, Tmem176a, Tmem223, Tmem43,
Tmem50a, Tnfsf12, Tprg1l, Trnt1, Tuba1b, Txn1, Txnip, Ube2z, Ubl3, Grp, Use1, Usp3, Vamp2, Vcam1, Vipr1, Vsir, Wdr1, Wdr12, Wipf1, Ybx3, Ypel3, Yrdc, Ythdf3, Zfand6, Zfp787,
Zranb3

Down-regulated or lower (299):
Abcb10, Acp5, Acta2, Acyp1, Adgre5, Adora3, Aif1, Akt1, Alad, Alas2, Anp32e, Arap1, Arf5, Arhgap11a, Arhgdib, Arhgef18, Arl6ip5, Arpc1b, Asns, Asxl1, Atp2b1, Atp5f1a, Atp5f1d, Atp5mc1, Atp5mf,
Atp5pb, Bag1, Banf1, Bcas2, Bin1, Bola3, Bst1, Ca2, Calm2, Capn15, Cavin1, Cblb, Ccl6, Ccna2, Ccnl1, Ccnt2, Cd37, Cd48, Cd74, Cdc42, Cdk1, Cdkn2c, Cdr2, Cenpt, Cfl1,
Chchd3, Chd4, Chkb, Cic, Cks2, Clec4a3, Clta, Cltc, Cnot10, Copa, Coro7, Cox7b, Csde1, Csrp1, Ctbp1, Ctsh, Ctss, Ctsz, Cxxc5, Cycs, Dazap1, Dek, Dennd5a, Desi2, Dhrs11,
Dnajc9, Dot1l, Dstn, Dut, Dynll1, Eif4e2, Eif5b-ps1, Emb, Emc10, Ewsr1, Fads1, Fam117a, Fam120a, Fam89b, Farsb, Fcmr, Fech, Fmnl1, Fth1, Gadd45a, Gclc, Ghdc, Gins1, Glod5, Gmfg,
Gypc, H2az2, Hacd2, Haus4, Hck, Hectd1, Hip1, Hipk1, Hk1, Hmbs, Hmga2, Hmgb1, Hmgb2, Hmgn1, Hmgn3, Hmox1, Hnrnpa1, Hnrnpf, Hp1bp3, Hrg, Hsbp1, Id2, Ifngr1, Ifrd2, Il18,
Il2rg, Impact, Incenp, Inhbe, Kcna2, Kel, Kifc1, Larp4b, Lck, Ldhal1, Lgals3, LOC100910973, LOC120101643, LOC120102456, LOC498277, LOC641523, LOC685020, LOC685548, Lsm5, Lyz2, Macroh2a1, Map3k12, Mapk14, Mapre1, Mau2,
Mdc1, Med1, Mgat3, Micos10, Minpp1, Mki67, Mmp14, Mmp2, Morc3, Mpc1, Mpst, Mrpl18, Mrps28, Mxd4, Mybl2, Mycbp2, Myh9, Myo9b, Nap1l1, Ncapd2, Ndel1, Nedd4l, Nfe2, Nisch, Nlgn2,
Nop10, Npm1, Nup210, Nxt1, Pabir1, Papss1, Pck2, Pdpk1, Pecr, Pgap6, Pgk1, Plac8, Pmm2, Popdc2, Ppp1cb, Ppp1r9b, Ppp4r3a, Prc1, Prdx1, Prdx2, Prex1, Prg2, Prpf38b, Psma1, Psma2,
Ptpn11, Ptprc, Pts, Qki, Rab11b, Rab24, Rab5if, Rab8b, Rack1, Rad23b, Raly, Ran, Rb1, Rbis, Rbm3, RBMXRT, Rec114, Rexo4, RGD1561181, RGD1564906, Rhog, Rilpl2, Rmnd5a, Rnasel, Rnaset2,
Rpl10, Rpl10a, Rpl23, Rpl29, Rpl39, Rpl6, Rps11, Rps19, Rps5, Rps7-ps20, Rps8, Rpsa, Rraga, Rrm1, S100a9, Scn4a, Sdcbp, Sec11a, Selenop, Serpinb9, Sh3bgrl3, Slc16a1, Slc25a3, Slc48a1, Slc7a12,
Sltm, Slu7, Smim14, Snrnp27, Snrpel1, Snx3, Son, Sp140, Spon2, Srsf11, Srsf5, Stmn1, Strn4, Swi5, Tacc3, Tacr1, Tagln, Tardbp, Tbce, Tceal8, Tcf4, Tfrc, Tmed2, Tmem14c, Tns1,
Top1, Tpm4, Tpp1, Tram1, Trim5, Trir, Tsc22d4, Tubb4b, Tubb5, Ucp2, Uhrf2, Uqcrh, Urod, Vdac2, Wars1, Wbp2, Xpo1, Ybx1, Ypel4, Ywhah, Zc3h15-ps3, Zcchc7, Zfx, Zmynd8

Set: Thioguanine-12 mg/kg in Corn Oil-Rat-Spleen-1d
